# ATR

Organism: Homo sapiens
Source: Harmonizome dataset LINCS L1000 CMAP CRISPR Knockout Consensus Signatures
Set type: gene perturbation
Association: gene-gene associations by differential expression of gene A following perturbation of gene B
Measurement: gene expression by L1000 assay

ATR serine/threonine kinase. The protein encoded by this gene belongs the PI3/PI4-kinase family, and is most closely related to ATM, a protein kinase encoded by the gene mutated in ataxia telangiectasia. This protein and ATM share similarity with Schizosaccharomyces pombe rad3, a cell cycle checkpoint gene required for cell cycle arrest and DNA damage repair in response to DNA damage. This kinase has been shown to phosphorylate checkpoint kinase CHK1, checkpoint proteins RAD17, and RAD9, as well as tumor suppressor protein BRCA1. Mutations of this gene are associated with Seckel syndrome. An alternatively spliced transcript variant of this gene has been reported, however, its full length nature is not known. Transcript variants utilizing alternative polyA sites exist. [provided by RefSeq, Jul 2008] (NCBI Entrez Gene Database, 545)

Increased expression (249):
ADO, GNAS, TM4SF1, POSTN, HSPA1A, LYN, S100A10, INHBA, KRT19, EGR2, SFN, PEG10, THBS1, DSP, GADD45A, SFRP4, IPO13, TGFBI, SLC38A1, PERP, PHLDA2, GREM1, FN1, EMP1, DYNLL1,
ASPN, MIR22HG, CCNA2, KRT8, MICAL2, CTSZ, THBS2, GLS, SGK1, SIK1, KLF6, GCNT3, CCN2, ST14, SNAI2, LPXN, PLK2, ELOC, NUAK1, LGR4, AMIGO2, SPINK1, CD55, STK26, DUSP10,
SMAD7, TACSTD2, GPX3, AKR1C2, COL16A1, RAMP1, KRT14, NEAT1, TSPAN8, C3orf52, ANKRD11, GALNT3, AMDHD2, DNAJB2, COMP, MYO6, PLAAT3, TGFA, REG1A, EPCAM, CXCL8, CDC42EP3, CDA, CHIC2, MAGEA3,
RTN4, PALLD, RGS2, GPNMB, ASPH, PRSS23, PTPRE, CHP1, MX1, ZNF706, SC5D, C4BPB, DHRS2, PIEZO2, ODC1, SDC2, UFM1, GEM, SLC20A1, JMJD1C, KCTD5, KIF5B, YBX3, HLA-DQA1, APOD,
LAMB1, PKP2, PLAT, IMPA1, SCG5, MFAP5, PHACTR2, LAMP5, MUC5B, HES1, MATN2, HOMER2, GOLGA8A, TRIO, JUP, TIPARP, TXNRD1, PABPC3, CXADR, UCHL3, GSN, MYC, SFTPB, NPTN, CTSD,
NPC2, DKK1, INAVA, SATB2, XIC, AOC1, MOXD1, SERINC5, AFP, MAPK6, ZBTB35, CEL, MEX3C, PHYH, PCNX4, COL9A3, ATP1B3, SH3TC1, POLR2D, HSPA6, DNM1L, HDAC9, ANKRD1, DPP4, ZNF331,
CPSF6, SERPINI1, MXRA5, DDX21, TPPP3, MUC13, GATA6, LDOC1, KRT16, ARPP19, LGALS4, EGR1, LAMB3, ABHD2, SPATS2L, ADAM9, TWF1, RUFY3, TFRC, RNF128, CNPY3, BPIFA1, DDX3X, MAP7, THSD7A,
NVL, YBX1, TBC1D12, MAP4K5, PDGFRA, SUN1, NELL1, GULP1, SFTPA2, REC8, GRSF1, ANXA5, PFKP, SOS2, CYP1B1, CST1, BTAF1, DPYSL2, SLIT2, LMNA, EVI5, LIMCH1, CD1E, MCM2, TACC2,
MTDH, SPINT2, SPOCK1, GLRX, MAGEA12, GOLPH3, TMEM165, EIF6, OSBPL10, MYO1B, H2BC12, TIMP2, NOTCH1, S100A2, MGAT2, ABHD3, CHKA, SEMA3B, SKIC2, CYP27B1, CYRIB, CD7, IRS1, PDGFC, MGAT4B,
CLTB, BRD2, CMAHP, PAWR, COL10A1, IER5, ADGRF5, DEGS1, EPS8L2, CHRNA3, PXDC1, PARP12, NEU1, TVP23B, UBE2V2, AKR1C1, PRELID3B, MEST, FUBP3, COX17, PDE4DIP, MUC2, AACS, LSR

Decreased expression (250):
CLU, DNAJA3, HSPB1, S100A8, LTF, HBB, STOM, S100A9, AQP1, SELENOP, RNF167, OLFM1, PBX1, IGFBP2, HILPDA, NTS, GATM, MS4A3, RNASE2, NRN1, CAV1, MT1E, CXCL12, SPARCL1, CSTA,
CFD, ELANE, VWF, GJA1, ZNF395, GRB7, SLC15A2, MT1G, EREG, NTRK2, SLC22A4, GLUL, SRC, FGFR3, GPM6B, CST7, CAV2, CLC, ADIRF, S100P, MNDA, ARG1, IFITM1, SLC6A8, LAPTM5,
RAB13, MT1F, S100A12, KAZN, TMT1A, CSRP3, ID4, LRRC17, PIP5K1B, CTSG, ALOX5, AQP9, SELL, PDE4B, FCGR3B, PTPRZ1, SMARCD2, SRGN, FTO, RNASE3, LYZ, MSX1, RHOB, SERPINB9, COL1A2,
MT1H, SCARA3, CCNF, MTHFD1, S100A7, MT1X, C1orf115, PTGES, SLC2A5, B3GNT1, LMO2, GIMAP4, DEFA4, RNASE1, NME4, WNT5A, ALOX5AP, HAL, EIF5A, CLCA2, LTBP1, AK4, PPP1R3C, SCGB2A2, LYVE1,
MT1HL1, BEX1, SLC5A6, RCAN1, BIRC3, ATP5PD, GANAB, BCL11A, DCXR, SHCBP1, FKBP14, LGALS13, FKBP1B, IL33, DDB2, ERAP2, NDRG3, VCAM1, CA2, ECHDC2, IFITM2, RNASET2, DIRAS3, NUCKS1, SLC16A1,
F13A1, GYPC, CBR3, TFPI, PSAT1, KCNJ2, GPM6A, CSF2RB, SNCA, RHOH, IMPDH2, SAP30, HBD, NGRN, RFC2, TMEM47, SEMA3A, RNF187, DLK1, NIPSNAP1, SEMA4C, MT1M, CST3, RETREG3, SSBP2,
CPA3, PLEK, CHN1, C8orf33, PGAP3, CBX7, FGFR2, TEAD4, SLC22A5, ERGIC3, RSL1D1, ADD3, PRIM1, SLC25A11, LDB2, SPC25, NRIP3, CXCL6, SLC39A14, ARID4A, LANCL1, MXI1, XK, SORL1, PI3,
MT2A, SCGB1D2, TOR3A, C1QB, HUWE1, PIK3C2B, ERLIN2, LAGE3, LST1, MMRN1, PSMB6, TNFSF10, GUCY2C, FPR1, COMT, OGFOD1, HDAC6, HMGN5, AZU1, LTB, MTUS1, PF4, DGLUCY, DEXI, PON2,
OPHN1, RHOT1, ZNF652, CRK, MRPL40, SLC2A10, S1PR1, MRPL58, PRTN3, PLPBP, SYBU, HELLS, NPL, ALCAM, CHI3L2, BCL2A1, NEBL, DEPP1, BDH2, MID1, SOD2, TNFAIP2, RDX, TLR2, ST6GALNAC2,
PRPF8, CEACAM8, FAM107A, VSIG4, BTN3A2, NEIL3, PFN1, SORD, EIF4B, LIG1, DIO2, PHB1, ST6GAL1, PCLO, IL15, BTN3A1, PPBP, EIF1AY, ZNF274, COL3A1, MRTFB, FGF13, SLC37A4, UQCRC2, KLK8

Link: https://ncbi.nlm.nih.gov/gene/545
